Gene list: CPC016 NPC 24H-malonoben-10.0
Species: Homo sapiens
Database: Enrichr library LINCS L1000 Chem Pert
Set type: genes differentially expressed after treatment with a drug or compound
Resource: https://clue.io/

Up-regulated or higher (97):
AARS1, ABCC8, ABHD4, ADAMTS8, ADD3, ADH5, ADK, ADRA1A, AGFG2, AGR2, ALDH1L1, AMHR2, AOX1, ATP6V0E1, BTF3P11, CACNB2, CASP1, CBLL1, CD4, CEP104, CEP97, CLCNKB, CNOT7, CNPY2, CSK,
CTF1, CTRB2, CTSE, CTSL, CTTN, DEPTOR, DPYSL4, DUSP22, DYNC1LI2, EIF3A, ESR1, ETV2, FBLN2, FRZB, GINS3, GNAT1, GNL3L, GSAP, GUF1, HEMK1, HUS1, IFNA2, IGKC, IGLL1, IL16,
IL21R, IL5RA, ITGA2B, ITGA5, ITGBL1, ITPK1, KCNF1, KCNJ12, KDM4A, KLHL9, KPNB1, LMO4, LOXL2, MACO1, MBNL1, MDN1, MIS18A, MLNR, MTMR7, MVB12B, NEU2, NR0B2, NRP2, NRXN2, NUDT9,
PCDH1, PDE4DIP, PKP3, PLPBP, PNP, POLR2E, PPP1CB, PPP1CC, PPP2R5D, RASGRF1, RBKS, RBM15B, RBMS1, RGS10, TAPBPL, TBC1D1, TDRD3, TFCP2, TM4SF1, TNPO2, WSB1, XK

Down-regulated or lower (143):
ABCA2, ABCF1, ABCF3, ADCY2, ADGRB3, ADGRE5, AKT1, ALDH18A1, ALDH3A2, APOC4, APPBP2, APRT, ARHGAP25, ASGR2, ASIC3, ASPH, ATP5PB, ATP6V0A2, BABAM2, BAD, BCL7A, BLCAP, BMP1, BRD3, BTC,
CA6, CABP1, CACFD1, CADM4, CALB2, CALM3, CALR, CAPRIN2, CASP3, CASP7, CCNA1, CD27, CD7, CDC25A, CDK14, CDK16, CDKN2D, CEACAM5, CEBPE, CENPN, CEP68, CIAO3, CIB2, CLSTN1, CLTCL1,
CLU, CNN3, CNPY2, CNTLN, COL1A1, COL5A3, COL8A1, COPB2, CORO1A, CPLANE1, CPNE6, CSGALNACT2, CSPG5, CTNND1, CYP1A1, CYTL1, DBT, DCUN1D4, DDX3Y, DENR, DEPDC5, DHRS2, DIAPH1, DKFZP547G183, DKK3,
DOCK5, DOK4, DOT1L, DPT, DTNB, DYNC2LI1, ECPAS, EED, EEF1D, EMC9, ENSA, EPS8, EPX, ERBB2, ESRRA, EVX1, FAM120A, FAM149B1, FAM222B, FBXW7, FGFR1, GAPDH, GAPVD1, GTF2H5, HAGH,
HEG1, HFE, HTR3B, IDH2, IKBKE, ILK, ILRUN, KIAA0319L, KIFBP, KPLCE, LINC00574, LINC00588, LINC01558, LSR, MAPKAPK5, MIA2, MYL9, NALF2, NGRN, NOP14-AS1, NTRK2, PGRMC1, PMM2, PNKP, POU2F1,
PPID, PUM2, QTMAN, RARB, RETREG2, RTL10, SBSPON, SLC25A16, SLC35F6, STAMBP, STAT5B, STK25, TBP, TIMM17B, TOP2A, ZNF821, ZNF862, ZNF91
